Set: QE-48-NG07_0.1uM
Species: Homo sapiens
Database: Harmonizome dataset NIBR DRUG-seq U2OS MoA Box Gene Expression Profiles
Description: Dose=0.1uM, 2-[4-[2-amino-4-(2-methylpropyl)-5-oxo-4H-imidazol-3-yl]-6-[4-[[4-[2-amino-4-(2-methylpropyl)-5-oxo-4H-imidazol-3-yl]-6-(diaminomethylideneamino)-1,3,5-triazin-2-yl]amino]anilino]-1,3,5-triazin-2-yl]guanidine, NPR1 agonist of the extracellular domain targeting NPR1 (Novartis, 25054688)
Link: https://pubchem.ncbi.nlm.nih.gov/compound/25054688
Set type: drug perturbation
Association: gene-drug perturbation associations by differential expression of gene following drug perturbation
Measurement: gene expression by RNA-seq

Increased expression (51):
- RHOG (ras homolog family member G)
- TUBB (tubulin beta class I)
- HRNR (hornerin)
- GAPDH (glyceraldehyde-3-phosphate dehydrogenase)
- TRAPPC1 (trafficking protein particle complex subunit 1)
- MYOZ1 (myozenin 1)
- KRT17 (keratin 17)
- MYL6 (myosin light chain 6)
- PAFAH1B3 (platelet activating factor acetylhydrolase 1b catalytic subunit 3)
- TIMP1 (TIMP metallopeptidase inhibitor 1)
- TUBA3C (tubulin alpha 3c)
- LGALS3BP (galectin 3 binding protein)
- SNRPA (small nuclear ribonucleoprotein polypeptide A)
- PCOLCE (procollagen C-endopeptidase enhancer)
- SDC3 (syndecan 3)
- MFAP2 (microfibril associated protein 2)
- AXL (AXL receptor tyrosine kinase)
- VPS28 (VPS28 subunit of ESCRT-I)
- EIF3C (eukaryotic translation initiation factor 3 subunit C)
- RNASEK (ribonuclease K)
- C1orf162 (chromosome 1 open reading frame 162)
- RRP9 (ribosomal RNA processing 9, U3 small nucleolar RNA binding protein)
- PHGDH (phosphoglycerate dehydrogenase)
- CALR (calreticulin)
- SLC35G2 (solute carrier family 35 member G2)
- EIF3G (eukaryotic translation initiation factor 3 subunit G)
- ASPSCR1 (ASPSCR1 tether for SLC2A4, UBX domain containing)
- CDC20 (cell division cycle 20)
- RUVBL1 (RuvB like AAA ATPase 1)
- ACOT1 (acyl-CoA thioesterase 1)
- C1D (C1D nuclear receptor corepressor)
- P3H1 (prolyl 3-hydroxylase 1)
- SERPING1 (serpin family G member 1)
- BUD31 (BUD31 spliceosome associated protein)
- BMP1 (bone morphogenetic protein 1)
- EIF5AL1 (eukaryotic translation initiation factor 5A like 1)
- RPL37A (ribosomal protein L37a)
- FSD1 (fibronectin type III and SPRY domain containing 1)
- SPATC1L (spermatogenesis and centriole associated 1 like)
- DOK7 (docking protein 7)
- PEF1 (penta-EF-hand domain containing 1)
- NAPRT (nicotinate phosphoribosyltransferase)
- GRIK4 (glutamate ionotropic receptor kainate type subunit 4)
- MDK (midkine)
- CENPM (centromere protein M)
- KRT75 (keratin 75)
- ACTN4 (actinin alpha 4)
- GRN (granulin precursor)
- SLX1B (structure-specific endonuclease subunit SLX1B)
- LMNA (lamin A/C)
- MVP (major vault protein)

Decreased expression (206):
DNAJC25-GNG10, NOAZFP, HS6ST1, RPL11, UBE2T, VIM, ALKBH2, SLC31A1, R3HDM1, UTP25, NBEAL1, FECH, RPL12, SLC44A1, RPL23, IDH1, RPS3A, ARL16, RPS4X, RETREG3, CDK6, RPS8, PNRC2, VTI1B, SUGP1,
RPL5, ARMC1, PABPC1, SNX6, CDK7, VDAC2, SNRNP40, FXR1, HECTD4, CSTF2, GMPPA, EIF1, UBE2E2, RPS23, C9orf78, RXYLT1, RPS20, HAUS2, TPT1, PCNX4, CD9, RPS17, PNMA1, RMI2, NAB1,
RPL27A, RARS2, CLPTM1L, PARD6G, TASOR2, MRPS6, PDZD11, ARPC5, DHRS2, RPS12, CERK, COX14, BZW1, MAD2L1, RNASE1, ETFA, RHOQ, SORD, CALM2, SERPINB1, HIKESHI, CTNNA1, EEF1A1, MRPL33, CHMP2B,
PHF10, RCN1, YWHAQ, AMOTL1, RNF123, RPL9, RSPRY1, KLF3, MAGEC1, SNRNP48, RPL30, DRAM1, SRFBP1, RPL32, LYSMD4, COA4, LSM1, MRPS7, PDCL, MTHFD2, ALDH6A1, EIF5, GJD3, TUBB6, EIF3L,
SRP14, GINS2, ATP5F1E, YWHAH, RRAS2, MAPK9, KDM5C, WBP11, STK32C, PGM1, ARHGAP29, RHOA, PPP4R3A, DARS2, PTP4A2, NCBP3, ZPR1, ZWILCH, FTSJ1, NDUFB3, GTF2IRD2B, FANCC, PATL1, PABPC4, S100A10,
WDR12, KIF5B, SRSF9, PLK2, RSL24D1, NACA, TOMM70, ARL6IP1, ASPM, RPS27A, NMRK1, DHX16, SGSM2, PSMA1, SEC13, HNRNPA1, VDAC3, WWC2, PRKAG1, PTGR1, PPP6R3, UNC119B, EIF3I, IL7R, RPL22L1,
KIAA1217, UQCRFS1, MRGBP, IRF1, CSE1L, PDK3, TASOR, LDHB, B3GLCT, TPD52, VRK2, XPNPEP3, YBX1, SUGP2, CCDC124, COQ5, ADA, SUDS3, COA5, STYX, EIF1B, PHLDB2, RHOBTB3, RBPJ, SEC22A,
MTCH1, ZNF226, EXOSC7, ZNF789, WDR54, MED20, CAB39, BEX2, COMMD7, SRBD1, ZKSCAN8, ARMC10, TTC23, AKT3, PTGES3, MPP7, ST6GALNAC5, XRCC5, RYK, PKP4, MFF, OSTC, STK39, COX19, RPL7A,
IFNGR1, MRPL44, RNF4, SS18L2, BCLAF1, MED21
